# BB-77-IG67_0.01uM

Organism: Homo sapiens
Source: Harmonizome dataset NIBR DRUG-seq U2OS MoA Box Gene Expression Profiles
Set type: drug perturbation
Association: gene-drug perturbation associations by differential expression of gene following drug perturbation
Measurement: gene expression by RNA-seq

Dose=0.01uM, 1-(5-chloro-6-methoxypyridin-3-yl)-3-[6-cyano-4-[(3S)-3-methylmorpholin-4-yl]quinolin-3-yl]urea (Novartis, 162676061)

Increased expression (7):
- MYL6 (myosin light chain 6)
- TIMM8B (translocase of inner mitochondrial membrane 8 homolog B)
- APRT (adenine phosphoribosyltransferase)
- CISD1 (CDGSH iron sulfur domain 1)
- COX7C (cytochrome c oxidase subunit 7C)
- RPS15A (ribosomal protein S15a)
- MRPL13 (mitochondrial ribosomal protein L13)

Decreased expression (3):
COMTD1, DERL1, ST3GAL4

Link: https://pubchem.ncbi.nlm.nih.gov/compound/162676061
